Set: Simotinib_NCI-H2347
Species: Homo sapiens
Database: Harmonizome dataset Tahoe Therapeutics Tahoe 100M Perturbation Atlas
Description: Simotinib perturbation in NCI-H2347 cell line (Tahoe Therapeutics)
Set type: drug perturbation
Association: gene-drug perturbation associations by differential expression of gene following drug perturbation
Measurement: gene expression by RNA-seq

Increased expression (100):
RPL35A, LAMB3, NDRG1, NAMPT, FNDC3B, MT2A, EFNA5, ITGA2, EIF1, ERRFI1, IFI27, TRIO, HSP90AA1, RPL34, ERO1A, FHIT, PGK1, RPS6, MDM2, RPLP0, GRB10, RPL30, ISG15, RNF19A, RPL11,
UPP1, RPS19, RAD51B, RPLP1, UBE2E2, BZW1, MCTP2, MAL2, SLC5A3, RPL9, RPL7, RPS13, NAV2, LPP, CSTB, NRIP1, RPL37, ACTG1, SLC2A1, FAM13A, RPS29, B4GALT5, CAB39, RPS20, RUNX1,
RPS8, PRELID2, PLOD2, RPL17-C18orf32, GBE1, RPL23, RPS16, HIF1A, RPL27, ESYT2, SLC38A1, ABTB2, SMURF1, UQCRB, RPS21, CD46, CTSB, PARP8, RPL29, RPL4, STEAP4, RPS4X, STAT1, RPL37A, MRPS6,
CTNNB1, KLF7, LGALS1, HERC3, RSRC1, SERPINB1, RPS27, RPL12, DCBLD2, HSPD1, SLC25A3, PSMA7, CDC73, MEF2A, EFHD2, FAM3C, TRAF3, PRKCA, SMYD3, GNA13, DTNA, NACA, ARHGAP12, MBOAT2, LGALS3

Decreased expression (100):
UBC, PTMA, POTEF, HSP90AB1, HSPA5, CALR, EEF2, ASPH, FN1, RPS27A, TPM4, TOP2A, CANX, CTNNA1, IGFBP3, YBX1, TPM3, NPM1, ABL2, CALM2, ZSWIM6, ZFP36L1, VEGFA, TM4SF1, COPA,
NPEPPS, PABPC1, HNRNPDL, ZNF207, ARID4B, RAD21, HNRNPC, HNRNPU, STRN3, UBR5, KDM5B, CSDE1, RAB7A, MYH9, AHNAK, RAB1A, PLEC, IFRD1, ERBIN, MYO6, FTH1, TSC22D2, YWHAZ, HDLBP, WASF2,
DYRK1A, RLF, SPAG9, P4HB, FXR1, HSPA9, MBNL1, PRRC2C, ATP1B1, PCBP2, ARIH1, GFPT1, ELF3, EIF3A, RHEB, DSCAM, SDC4, ERC2, CALU, VDAC1, PUM1, NOP58, VIM, HMGB2, PPP1R15A,
HNRNPA1, PDIA4, ASH1L, DIAPH1, RHOA, GPBP1, JUN, SEC23A, ZFAND3, RBM5, TXNIP, HNRNPA2B1, MCU, CAPZA2, BNIP3L, BRD2, KDM2A, ITGB1, RBM25, HNRNPH3, RYBP, UGDH, SUPT5H, NFKBIA, FOS
